Organism: Homo sapiens
Source: Harmonizome dataset LINCS L1000 CMAP Chemical Perturbation Consensus Signatures
Set type: small molecule perturbation
Association: gene-small molecule associations by differential expression of gene following small molecule perturbation
Measurement: gene expression by L1000 assay

Increased expression (76):
- PFKL (phosphofructokinase, liver type)
- THAP11 (THAP domain containing 11)
- RPAP2 (RNA polymerase II associated protein 2)
- DIO3 (iodothyronine deiodinase 3)
- SCRG1 (stimulator of chondrogenesis 1)
- PRDM11 (PR/SET domain 11)
- CPA1 (carboxypeptidase A1)
- CLPS (colipase)
- CTRB2 (chymotrypsinogen B2)
- ABCA4 (ATP binding cassette subfamily A member 4)
- NELFB (negative elongation factor complex member B)
- GADD45G (growth arrest and DNA damage inducible gamma)
- LMO1 (LIM domain only 1)
- CCNP (cyclin P)
- CTRC (chymotrypsin C)
- INTS5 (integrator complex subunit 5)
- LRP6 (LDL receptor related protein 6)
- SKIC3 (SKI3 subunit of superkiller complex)
- SCNN1D (sodium channel epithelial 1 subunit delta)
- GUCA1A (guanylate cyclase activator 1A)
- SULT2B1 (sulfotransferase family 2B member 1)
- GPR88 (G protein-coupled receptor 88)
- STRAP (serine/threonine kinase receptor associated protein)
- DDOST (dolichyl-diphosphooligosaccharide--protein glycosyltransferase non-catalytic subunit)
- ENDOU (endonuclease, poly(U) specific)
- CCDC85C (coiled-coil domain containing 85C)
- FOXD3 (forkhead box D3)
- PNLIPRP1 (pancreatic lipase related protein 1)
- SPINT2 (serine peptidase inhibitor, Kunitz type 2)
- CTRL (chymotrypsin like)
- SERPINI2 (serpin family I member 2)
- CELA2A (chymotrypsin like elastase 2A)
- BAD (BCL2 associated agonist of cell death)
- KLK5 (kallikrein related peptidase 5)
- PRSS3 (serine protease 3)
- RASA4 (RAS p21 protein activator 4)
- CACNA1B (calcium voltage-gated channel subunit alpha1 B)
- SEC31B (SEC31 homolog B, COPII component)
- ARR3 (arrestin 3)
- REN (renin)
- GATD3 (glutamine amidotransferase class 1 domain containing 3)
- RNF208 (ring finger protein 208)
- INS (insulin)
- PELI2 (pellino E3 ubiquitin protein ligase family member 2)
- TSEN34 (tRNA splicing endonuclease subunit 34)
- CACNA1H (calcium voltage-gated channel subunit alpha1 H)
- THAP12 (THAP domain containing 12)
- OR3A1 (olfactory receptor family 3 subfamily A member 1)
- RALGPS1 (Ral GEF with PH domain and SH3 binding motif 1)
- PLCXD1 (phosphatidylinositol specific phospholipase C X domain containing 1)
- ALOX12B (arachidonate 12-lipoxygenase, 12R type)
- HAPLN1 (hyaluronan and proteoglycan link protein 1)
- NUDT18 (nudix hydrolase 18)
- HPS6 (HPS6 biogenesis of lysosomal organelles complex 2 subunit 3)
- IDH3B (isocitrate dehydrogenase (NAD(+)) 3 non-catalytic subunit beta)
- MARK4 (microtubule affinity regulating kinase 4)
- MIR600HG (MIR600 host gene)
- LOXL3 (lysyl oxidase like 3)
- UCP3 (uncoupling protein 3)
- CELA3A (chymotrypsin like elastase 3A)
- SGSM3 (small G protein signaling modulator 3)
- MRPS2 (mitochondrial ribosomal protein S2)
- ASB7 (ankyrin repeat and SOCS box containing 7)
- LINC00652 (long independently transcribed non-coding RNA 652)
- ROBO3 (roundabout guidance receptor 3)
- NRGN (neurogranin)
- L2HGDH (L-2-hydroxyglutarate dehydrogenase)
- APBB1IP (amyloid beta precursor protein binding family B member 1 interacting protein)
- TOPBP1 (DNA topoisomerase II binding protein 1)
- SPX (spexin hormone)
- HSF4 (heat shock transcription factor 4)
- IL12A (interleukin 12A)
- FOXN3-AS2 (FOXN3 antisense RNA 2)
- OVGP1 (oviductal glycoprotein 1)
- SEMA6C (semaphorin 6C)
- PTP4A3 (protein tyrosine phosphatase 4A3)

Decreased expression (59):
- HPRT1 (hypoxanthine phosphoribosyltransferase 1)
- CAMSAP2 (calmodulin regulated spectrin associated protein family member 2)
- PXMP2 (peroxisomal membrane protein 2)
- ALDOA (aldolase, fructose-bisphosphate A)
- CNDP2 (carnosine dipeptidase 2)
- SQSTM1 (sequestosome 1)
- POPDC3 (popeye domain cAMP effector 3)
- PLS1 (plastin 1)
- MCOLN1 (mucolipin TRP cation channel 1)
- XIAP (X-linked inhibitor of apoptosis)
- ELAVL2 (ELAV like RNA binding protein 2)
- EPHA3 (EPH receptor A3)
- COLEC10 (collectin subfamily member 10)
- MSI1 (musashi RNA binding protein 1)
- CLEC4E (C-type lectin domain family 4 member E)
- ADH1C (alcohol dehydrogenase 1C (class I), gamma polypeptide)
- CACNA1C (calcium voltage-gated channel subunit alpha1 C)
- ENOSF1 (enolase superfamily member 1)
- SMC6 (structural maintenance of chromosomes 6)
- ADARB2 (adenosine deaminase RNA specific B2 (inactive))
- TAS2R13 (taste 2 receptor member 13)
- MMP10 (matrix metallopeptidase 10)
- STAT5B (signal transducer and activator of transcription 5B)
- MMP13 (matrix metallopeptidase 13)
- AUP1 (AUP1 lipid droplet regulating VLDL assembly factor)
- FMO5 (flavin containing dimethylaniline monoxygenase 5)
- SNHG20 (small nucleolar RNA host gene 20)
- ANKRD34C (ankyrin repeat domain 34C)
- MRPL40 (mitochondrial ribosomal protein L40)
- PSMD4 (proteasome 26S subunit ubiquitin receptor, non-ATPase 4)
- RRH (retinal pigment epithelium-derived rhodopsin homolog)
- IQCH (IQ motif containing H)
- ZNF365 (zinc finger protein 365)
- TALDO1 (transaldolase 1)
- AMPD1 (adenosine monophosphate deaminase 1)
- RTL8A (retrotransposon Gag like 8A)
- CAMK2N1 (calcium/calmodulin dependent protein kinase II inhibitor 1)
- BEAN1 (brain expressed associated with NEDD4 1)
- DAP3 (death associated protein 3)
- RNF17 (ring finger protein 17)
- TFR2 (transferrin receptor 2)
- PITPNC1 (phosphatidylinositol transfer protein cytoplasmic 1)
- IDI2-AS1 (IDI2 antisense RNA 1)
- OSBPL3 (oxysterol binding protein like 3)
- ESR2 (estrogen receptor 2)
- SLC17A6 (solute carrier family 17 member 6)
- WDFY3 (WD repeat and FYVE domain containing 3)
- AMPH (amphiphysin)
- HSD17B4 (hydroxysteroid 17-beta dehydrogenase 4)
- RNF128 (ring finger protein 128)
- CYP1A2 (cytochrome P450 family 1 subfamily A member 2)
- CTNND1 (catenin delta 1)
- HSD17B6 (hydroxysteroid 17-beta dehydrogenase 6)
- KCNJ14 (potassium inwardly rectifying channel subfamily J member 14)
- WDR6 (WD repeat domain 6)
- DUOX2 (dual oxidase 2)
- CLCA4 (chloride channel accessory 4)
- SEPTIN4 (septin 4)
- NEBL (nebulette)

Gene set: BRD-K95850342
